# CPC014 PC3 24H-a-1065-10.0

Organism: Homo sapiens
Source: Enrichr library LINCS L1000 Chem Pert
Set type: genes differentially expressed after treatment with a drug or compound
Resource: https://clue.io/

Up-regulated or higher (93):
- DTX2 (deltex E3 ubiquitin ligase 2)
- CAPRIN1 (cell cycle associated protein 1)
- MARS1 (methionyl-tRNA synthetase 1)
- TBC1D1 (TBC1 domain family member 1)
- PSMB5 (proteasome 20S subunit beta 5)
- POP4 (POP4 ribonuclease P/MRP subunit)
- ENDOU (endonuclease, poly(U) specific)
- SFRP1 (secreted frizzled related protein 1)
- KIAA0509
- AP1S1 (adaptor related protein complex 1 subunit sigma 1)
- CDC14A (cell division cycle 14A)
- ATP2B3 (ATPase plasma membrane Ca2+ transporting 3)
- ASAP2 (ArfGAP with SH3 domain, ankyrin repeat and PH domain 2)
- LMO4 (LIM domain only 4)
- AOX1 (aldehyde oxidase 1)
- LSM14A (LSM14A mRNA processing body assembly factor)
- AVEN (apoptosis and caspase activation inhibitor)
- DDX4 (DEAD-box helicase 4)
- APAF1 (apoptotic peptidase activating factor 1)
- HCCS (holocytochrome c synthase)
- AK2 (adenylate kinase 2)
- PRR14 (proline rich 14)
- ALPG (alkaline phosphatase, germ cell)
- ASCL3 (achaete-scute family bHLH transcription factor 3)
- PLPBP (pyridoxal phosphate binding protein)
- ALDH9A1 (aldehyde dehydrogenase 9 family member A1)
- PRDM5 (PR/SET domain 5)
- ITGB1BP2 (integrin subunit beta 1 binding protein 2)
- ALDH1L1 (aldehyde dehydrogenase 1 family member L1)
- JPT2 (Jupiter microtubule associated homolog 2)
- MRM1 (mitochondrial rRNA methyltransferase 1)
- IFNGR1 (interferon gamma receptor 1)
- QARS
- DNMT1 (DNA methyltransferase 1)
- EPS15 (epidermal growth factor receptor pathway substrate 15)
- CLEC1B (C-type lectin domain family 1 member B)
- ALDOA (aldolase, fructose-bisphosphate A)
- STK10 (serine/threonine kinase 10)
- LOC145678
- SKP1 (S-phase kinase associated protein 1)
- AP3S2 (adaptor related protein complex 3 subunit sigma 2)
- DCAF11 (DDB1 and CUL4 associated factor 11)
- ARHGEF17 (Rho guanine nucleotide exchange factor 17)
- SMC1A (structural maintenance of chromosomes 1A)
- KCND2 (potassium voltage-gated channel subfamily D member 2)
- ID4 (inhibitor of DNA binding 4)
- ALG12 (ALG12 alpha-1,6-mannosyltransferase)
- FRS2 (fibroblast growth factor receptor substrate 2)
- ATXN2L (ataxin 2 like)
- DUSP6 (dual specificity phosphatase 6)
- PTGDR (prostaglandin D2 receptor)
- CAPN10 (calpain 10)
- IL1R2 (interleukin 1 receptor type 2)
- ZNF33B (zinc finger protein 33B)
- ALOX5AP (arachidonate 5-lipoxygenase activating protein)
- CEP72 (centrosomal protein 72)
- GRIK1 (glutamate ionotropic receptor kainate type subunit 1)
- KAT8 (lysine acetyltransferase 8)
- GRM4 (glutamate metabotropic receptor 4)
- IFNW1 (interferon omega 1)
- PRPSAP2 (phosphoribosyl pyrophosphate synthetase associated protein 2)
- IDH1 (isocitrate dehydrogenase (NADP(+)) 1)
- FUS (FUS DNA/RNA binding protein)
- BHLHE40 (basic helix-loop-helix family member e40)
- H2BC8 (H2B clustered histone 8)
- DPT (dermatopontin)
- GZMK (granzyme K)
- AKAP13 (A-kinase anchoring protein 13)
- PPIA (peptidylprolyl isomerase A)
- TCP11L1 (t-complex 11 like 1)
- IFT74 (intraflagellar transport 74)
- RFC5 (replication factor C subunit 5)
- MAB21L1 (mab-21 like 1)
- NRG1 (neuregulin 1)
- CLN5 (CLN5 lysosomal BMP synthase)
- ELP4 (elongator acetyltransferase complex subunit 4)
- HUS1 (HUS1 checkpoint clamp component)
- HSPA1L (heat shock protein family A (Hsp70) member 1 like)
- FBXO9 (F-box protein 9)
- DBI (diazepam binding inhibitor, acyl-CoA binding protein)
- ENTREP3 (endosomal transmembrane epsin interactor 3)
- KCNK5 (potassium two pore domain channel subfamily K member 5)
- HSPG2 (heparan sulfate proteoglycan 2)
- LMF1 (lipase maturation factor 1)
- CAV2 (caveolin 2)
- CCND2 (cyclin D2)
- GPHN (gephyrin)
- DNAJC6 (DnaJ heat shock protein family (Hsp40) member C6)
- HUNK (hormonally up-regulated Neu-associated kinase)
- LEPR (leptin receptor)
- TCF12 (transcription factor 12)
- ITPR1 (inositol 1,4,5-trisphosphate receptor type 1)
- BCL7C (BAF chromatin remodeling complex subunit BCL7C)

Down-regulated or lower (88):
- ABCA3 (ATP binding cassette subfamily A member 3)
- ACTR5 (actin related protein 5)
- ADAM3A (ADAM metallopeptidase domain 3A (pseudogene))
- ADAM5 (ADAM metallopeptidase domain 5 (pseudogene))
- ADAMTS7 (ADAM metallopeptidase with thrombospondin type 1 motif 7)
- ADGRB3 (adhesion G protein-coupled receptor B3)
- ADRB3 (adrenoceptor beta 3)
- AMH (anti-Mullerian hormone)
- AMZ2 (archaelysin family metallopeptidase 2)
- ANKHD1 (ankyrin repeat and KH domain containing 1)
- ANKRD36BP2 (ankyrin repeat domain 36B pseudogene 2)
- ANXA5 (annexin A5)
- ANXA9 (annexin A9)
- APC2 (APC regulator of Wnt signaling pathway 2)
- APOO (apolipoprotein O)
- ARID4B (AT-rich interaction domain 4B)
- ARL1 (ARF like GTPase 1)
- ARL4C (ARF like GTPase 4C)
- ASB1 (ankyrin repeat and SOCS box containing 1)
- ASS1 (argininosuccinate synthase 1)
- ATP6V1D (ATPase H+ transporting V1 subunit D)
- ATP8B4 (ATPase phospholipid transporting 8B4 (putative))
- AURKA (aurora kinase A)
- BABAM2 (BRISC and BRCA1 A complex member 2)
- BEND5 (BEN domain containing 5)
- BTC (betacellulin)
- CANT1 (calcium activated nucleotidase 1)
- CAT (catalase)
- CCDC81 (coiled-coil domain containing 81)
- CD86 (CD86 molecule)
- CDC16 (cell division cycle 16)
- CDK17 (cyclin dependent kinase 17)
- CDKL5 (cyclin dependent kinase like 5)
- CDKN2A (cyclin dependent kinase inhibitor 2A)
- CES3 (carboxylesterase 3)
- CHMP6 (charged multivesicular body protein 6)
- CHRNA3 (cholinergic receptor nicotinic alpha 3 subunit)
- CIAO3 (cytosolic iron-sulfur assembly component 3)
- CLSTN1 (calsyntenin 1)
- CNIH1 (cornichon family member 1)
- COG7 (component of oligomeric golgi complex 7)
- CROCC (ciliary rootlet coiled-coil, rootletin)
- CSH1 (chorionic somatomammotropin hormone 1)
- CYP2D6 (cytochrome P450 family 2 subfamily D member 6 (gene/pseudogene))
- DEGS1 (delta 4-desaturase, sphingolipid 1)
- DEPDC5 (DEP domain containing 5, GATOR1 subcomplex subunit)
- DNAJC7 (DnaJ heat shock protein family (Hsp40) member C7)
- DUSP3 (dual specificity phosphatase 3)
- E2F4 (E2F transcription factor 4)
- EED (embryonic ectoderm development)
- EIF4E2 (eukaryotic translation initiation factor 4E family member 2)
- EIF4EBP1 (eukaryotic translation initiation factor 4E binding protein 1)
- EPHA4 (EPH receptor A4)
- EPS8L2 (EPS8 signaling adaptor L2)
- ESRRA (estrogen related receptor alpha)
- EVA1B (eva-1 homolog B)
- FERMT2 (FERM domain containing kindlin 2)
- GABRG2 (gamma-aminobutyric acid type A receptor subunit gamma2)
- GFI1B (growth factor independent 1B transcriptional repressor)
- GFRA2 (GDNF family receptor alpha 2)
- GGTLC2 (gamma-glutamyltransferase light chain 2)
- GMIP (GEM interacting protein)
- GRIN2C (glutamate ionotropic receptor NMDA type subunit 2C)
- GRN (granulin precursor)
- GUCY1A2 (guanylate cyclase 1 soluble subunit alpha 2)
- HEMK1 (HemK methyltransferase 1, mitochondrial release factors N(5)-glutamine)
- HRH4 (histamine receptor H4)
- HROB (homologous recombination factor with OB-fold)
- IFNA2 (interferon alpha 2)
- INPP1 (inositol polyphosphate-1-phosphatase)
- JMJD6 (jumonji domain containing 6, arginine demethylase and lysine hydroxylase)
- LYRM1 (LYR motif containing 1)
- MROH9 (maestro heat like repeat family member 9)
- MYO1F (myosin IF)
- PHGDH (phosphoglycerate dehydrogenase)
- PLEKHM1 (pleckstrin homology and RUN domain containing M1)
- PTK2 (protein tyrosine kinase 2)
- PTPRC (protein tyrosine phosphatase receptor type C)
- QTMAN (queuosine-tRNA mannosyltransferase)
- SLC2A6 (solute carrier family 2 member 6)
- SLC35F6 (solute carrier family 35 member F6)
- SLC52A1 (solute carrier family 52 member 1)
- STAT5B (signal transducer and activator of transcription 5B)
- TENT5A (terminal nucleotidyltransferase 5A)
- TIMM17B (translocase of inner mitochondrial membrane 17B)
- TIMP2 (TIMP metallopeptidase inhibitor 2)
- TMEM258 (transmembrane protein 258)
- ZC2HC1C (zinc finger C2HC-type containing 1C)
